CRCGN008_HEPG2_24H:A12
Homo sapiens, Harmonizome dataset Carcinogenome Chemical Perturbation Carcinogenicity Signatures

2,6-dinitrotoluene 1.23 um perturbation at 24 h in HEPG2 (Carcinogenome)

Set type: small molecule perturbation
Association: gene-small molecule perturbation associations by differential expression of gene following small molecule perturbation
Measurement: gene expression by L1000 assay

Increased expression (45):
- CBR3 (carbonyl reductase 3)
- ADRB2 (adrenoceptor beta 2)
- ST3GAL5 (ST3 beta-galactoside alpha-2,3-sialyltransferase 5)
- NR1H2 (nuclear receptor subfamily 1 group H member 2)
- MLLT11 (MLLT11 transcription factor 7 cofactor)
- INPP4B (inositol polyphosphate-4-phosphatase type II B)
- CARMIL1 (capping protein regulator and myosin 1 linker 1)
- ANO1 (anoctamin 1)
- KCNK1 (potassium two pore domain channel subfamily K member 1)
- NOSIP (nitric oxide synthase interacting protein)
- CIAO3 (cytosolic iron-sulfur assembly component 3)
- CCL2 (C-C motif chemokine ligand 2)
- KDM5A (lysine demethylase 5A)
- SSBP2 (single stranded DNA binding protein 2)
- CHN1 (chimerin 1)
- STUB1 (STIP1 homology and U-box containing protein 1)
- YTHDF1 (YTH N6-methyladenosine RNA binding protein F1)
- HEBP1 (heme binding protein 1)
- SMARCD2 (SWI/SNF related BAF chromatin remodeling complex subunit D2)
- PLSCR1 (phospholipid scramblase 1)
- ECD (ecdysoneless cell cycle regulator)
- SFTPB (surfactant protein B)
- MAP7 (microtubule associated protein 7)
- PRR15L (proline rich 15 like)
- NSDHL (NAD(P) dependent 3-beta-hydroxysteroid dehydrogenase NSDHL)
- SKIC2 (SKI2 subunit of superkiller complex)
- ANO10 (anoctamin 10)
- DNMT3A (DNA methyltransferase 3 alpha)
- BAG3 (BAG cochaperone 3)
- CCNA1 (cyclin A1)
- JADE2 (jade family PHD finger 2)
- ZNF589 (zinc finger protein 589)
- LYRM1 (LYR motif containing 1)
- SCRN1 (secernin 1)
- RPIA (ribose 5-phosphate isomerase A)
- SLC25A13 (solute carrier family 25 member 13)
- FUCA1 (alpha-L-fucosidase 1)
- SCYL3 (SCY1 like pseudokinase 3)
- COX6A1 (cytochrome c oxidase subunit 6A1)
- DMAC2 (distal membrane arm assembly component 2)
- ACP6 (acid phosphatase 6, lysophosphatidic)
- GALE (UDP-galactose-4-epimerase)
- GPATCH8 (G-patch domain containing 8)
- L1TD1 (LINE1 type transposase domain containing 1)
- CNNM3 (cyclin and CBS domain divalent metal cation transport mediator 3)

Decreased expression (57):
- TM9SF3 (transmembrane 9 superfamily member 3)
- CDC20 (cell division cycle 20)
- ST6GALNAC2 (ST6 N-acetylgalactosaminide alpha-2,6-sialyltransferase 2)
- RAI14 (retinoic acid induced 14)
- FASTKD5 (FASTK mitochondrial RNA regulator 5)
- FGFR4 (fibroblast growth factor receptor 4)
- ZMIZ1 (zinc finger MIZ-type containing 1)
- IFRD2 (interferon related developmental regulator 2)
- RGS2 (regulator of G protein signaling 2)
- VDAC1 (voltage dependent anion channel 1)
- LRRN2 (leucine rich repeat neuronal 2)
- OXA1L (OXA1L mitochondrial inner membrane insertase)
- DHRS7 (dehydrogenase/reductase 7)
- ARID5B (AT-rich interaction domain 5B)
- DERA (deoxyribose-phosphate aldolase)
- PIK3CA (phosphatidylinositol-4,5-bisphosphate 3-kinase catalytic subunit alpha)
- MUC6 (mucin 6, oligomeric mucus/gel-forming (gene/pseudogene))
- ETS1 (ETS proto-oncogene 1, transcription factor)
- APEH (acylaminoacyl-peptide hydrolase)
- PTPRN (protein tyrosine phosphatase receptor type N)
- CRABP1 (cellular retinoic acid binding protein 1)
- LALBA (lactalbumin alpha)
- TNFSF14 (TNF superfamily member 14)
- CLEC2D (C-type lectin domain family 2 member D)
- SNAI2 (snail family transcriptional repressor 2)
- PPP1R13B (protein phosphatase 1 regulatory subunit 13B)
- TCEAL2 (transcription elongation factor A like 2)
- ECEL1 (endothelin converting enzyme like 1)
- OPRD1 (opioid receptor delta 1)
- ITIH1 (inter-alpha-trypsin inhibitor heavy chain 1)
- VENTX (VENT homeobox)
- SHC2 (SHC adaptor protein 2)
- GC (GC vitamin D binding protein)
- RHBG (Rh family B glycoprotein)
- FUT1 (fucosyltransferase 1 (H blood group))
- ESRP2 (epithelial splicing regulatory protein 2)
- PLVAP (plasmalemma vesicle associated protein)
- DDIT4 (DNA damage inducible transcript 4)
- WT1 (WT1 transcription factor)
- PCSK1N (proprotein convertase subtilisin/kexin type 1 inhibitor)
- FKBP4 (FKBP prolyl isomerase 4)
- H2BC21 (H2B clustered histone 21)
- TCEAL4 (transcription elongation factor A like 4)
- CD226 (CD226 molecule)
- MACROH2A2 (macroH2A.2 histone)
- LAMP5 (lysosome associated membrane protein 5)
- TMEM38B (transmembrane protein 38B)
- GPR63 (G protein-coupled receptor 63)
- ADM2 (adrenomedullin 2)
- GUCA2B (guanylate cyclase activator 2B)
- MYBL1 (MYB proto-oncogene like 1)
- PLA2G4A (phospholipase A2 group IVA)
- GTF2IRD2B (GTF2I repeat domain containing 2B)
- GPR15 (G protein-coupled receptor 15)
- HPX (hemopexin)
- C8G (complement C8 gamma chain)
- UBA6 (ubiquitin like modifier activating enzyme 6)
